Gene set: S6K2 Target Mapki-Resistant Nras-Mutant GSE127916 2
Species: Homo sapiens
Database: Enrichr library RNAseq Automatic GEO Signatures Human
Study: GSE127916
Set type: genes differentially expressed between conditions of a GEO RNA-seq study

Up-regulated or higher (250):
ABL2 AC006335.11 AC027612.3 AC083899.1 AC090498.1 ACADL ADA2 ADAM19 AGPAT3 ALDH1L1 AMIGO2 AMPD3 ANGPTL4 ANKRD52 AP2A2 ARFGAP1 ARHGAP9 ARID3A ATP5F1D ATP9A ATXN7L3B AVL9 B3GALT1 B3GNT5 BIRC3
BSDC1 CAMK2G CCDC107 CCDC30 CCL5 CD58 CD69 CDC42SE2 CDK6 CENPBD1P CFAP263 CFAP92 CHPF2 CHRNA7 CLN8 CNNM1 COPE CORO7 COXFA4L3 CPEB4 CSGALNACT1 CTC1 CTNNBIP1 CTSS CXCL1
CXCL2 CXCL3 CXCL8 CYB5D1 CYB5D2 DCN DICER1 DOCK4 DUOX2 DUSP8 EFNB2 EGR1 EHD1 EIF4EBP2 EMC3-AS1 EPG5 EPYC ERC2 ERRFI1 FAM110D FAM157A FBXO32 FCGR1BP FCGR2A FEM1A
FILIP1L FOXD1 FRRS1L FSTL3 FXYD5 GABARAPL1 GALNT6 GBP3 GBP4 GCNT2 GNAL GOLGA3 GPR157 GSDMA GTF2E1 GUK1 H2AC11 H2BC26 HES7 HEXIM1 HMGA2 HSPB1 IER3 IER5L IGF1
IGF2BP1 IGHVII-30-43 IHO1 IL1B IL32 INHBE IRF1 IRGQ ISG15 ISG20 JARID2 KCNMB1 KDM6B KIAA1217 KIFC3 KLF16 KLHL17 LAMC2 LAT2 LCOR LDLRAP1 LGALS3 LMBR1L LOX LRFN4
LRIG1 LRRC57 LYPLA2 MAFB MAFG MAN1B1 MARVELD2 MAST4 METTL16 MGAT4A MICA MT2A MTFR1L MXD1 MYH16 MYL9 MYLIP NANOG NBL1 NCEH1 NDUFB7 NFKBIA NFKBIZ NOA1 NPLOC4
NREP NRSN1 OLFML2A PANX1 PCDHGA6 PCDHGB8P PDXDC2P PGM2L1 PKIB PLCG2 PLEKHJ1 PLPPR2 PMAIP1 PMEPA1 PNMA8A POPDC1 PPP1CA PPP1R14B PPP1R3B PPP6R1 PRDM1 PRICKLE2 PRKAR2A PRRX1 PTGS2
PTHLH PTPRB RADX RASA2 RGMB RIMS2 RNF149 RNF216P1 RP11-153I24.5 RP11-44M6.3 RP11-531F16.3 RP11-611O2.2 RP5-994D16.11 RPL18 SCNN1A SELENOM SEMA3C SEMA7A SERPINB8 SERPINE1 SESN2 SFT2D3 SGSH SIVA1 SKIDA1
SLC17A5 SLC50A1 SPN STC1 STX3 SUN2 SYNGR2 TACC2 TANC2 TFPI2 TIMP3 TMCC3 TMEM132A TMEM158 TMEM170A TMEM41B TMEM87B TMEM91 TNFAIP1 TNFAIP2 TNFAIP3 TNFRSF9 TNFSF15 TOB1 TRAF1
TRIB1 TRIM16 TSPAN13 TXNIP U2AF1 UBE2E2 UBE2M ULK1 ULK2 UTP11 VHL VPS37C YIF1A YIPF5 ZCCHC2 ZNF257 ZNF382 ZNF506 ZNF556 ZNF561 ZNF562 ZNF585B ZNF608 ZNF621 ZNF844

Down-regulated or lower (250):
ABCE1, ABCG1, ADI1, AHCYL1, ANLN, ANO10, ANP32A, ANP32E, APEH, AQR, AR, ARHGAP26, ASPM, ATAD2, ATP1B3, ATP6V0E1, AURKA, BHLHE41, BIRC5, BUB1, BUB1B, C11orf96, C1QTNF2, C9orf40, CAD,
CALB2, CAP1, CCNB1, CCNI, CCT5, CD2BP2, CDC6, CDCA7, CDCA8, CDK5RAP2, CELF1, CENPE, CENPF, CEP55, CFL1, CHST1, CILK1, CIMIP2A, CIT, CKAP5, CMSS1, CNN2, COL13A1, COL8A1, CXXC5,
CYB5R4, CYTH3, DAB2, DAZAP1, DDB2, DDX46, DHFR, DLGAP5, DNAJC8, DNLZ, DNMT1, DPYSL2, DPYSL3, DRC12, EDIL3, EEF2, EFEMP1, EIF2B1, EIF3A, EIF4H, ELK3, EMC9, EP400, ERO1A, ETF1,
FAM120A, FLOT1, FMR1, FOXA2, FOXL1, FOXN3, FST, FSTL1, FTL, GNAZ, GTF2E2, GTSE1, HACD3, HADHA, HELLS, HHEX, HHIP, HIPK2, HIRIP3, HMGB1, HMGN2, HNRNPA1, ID2, IDS, IGF2BP2,
IGSF3, ITFG2, ITPK1, JAG2, JPT2, KANK2, KIF11, KIF15, KIF20A, KIF20B, KIF2C, KIF4A, KLF2, KMT5A, KPNB1, KYAT1, LBH, LITAF, LPL, LUC7L2, LYAR, LYNX1, MACROD1, MAT2B, MCM10,
MCM3, MCM7, MEA1, MED14, MIS18BP1, MKI67, MMD, MORF4L1, MRAS, MRPL9, MTDH, MTHFD1, MTMR4, MYOF, NASP, NCAM1, NCAPD2, NCAPG, NCAPH, NEK2, NF1, NIBAN1, NLE1, NMT2, NONO,
NQO1, NRP1, NSD2, NUCKS1, NUP58, NUSAP1, PA2G4, PAPOLA, PAQR4, PBK, PCBP2, PDIA4, PIMREG, PLAAT3, PLCB2, PLXNA2, PMP22, POLE3, PPFIBP1, PRC1, PRIM1, PRKDC, PRNP, PRPF4, PRR11,
PSIP1, PSRC1, PTCH1, PTP4A2, RAB37, RAP2B, RBL2, RBPJ, RNASEH2A, RPA1, RPL22L1, RPL5, RPS6KB1, RRM1, RRM2, RUMY1, RUMY4, SAMD11, SERBP1, SET, SF3A1, SFRP1, SHISA5, SHMT2, SKP2,
SLC16A1, SLC44A1, SLC6A6, SLC7A11, SMARCD1, SMC2, SMC4, SON, SORD, SOX2, SOX9, SPAG5, SPATA13, SPC24, SPC25, SRBD1, STARD7, STIMATE-MUSTN1, STMN1, STT3A, STXBP1, SYDE1, SYNC, SYNM, TBL1X,
TBXAS1, TCAF1, TENM2, TIMELESS, TK1, TMPO, TMSB15A, TOP2A, TOPBP1, TPI1, TPM3, TPX2, TRIM44, TRIP13, TRMT112, TYMS, UPP1, UQCC2, USP18, XXYLT1, YIPF2, ZFHX4, ZMAT3, ZNF106, ZWINT
